CPC006 WSUDLCL2 6H-elesclomol-10.0
Homo sapiens, Enrichr library LINCS L1000 Chem Pert

Set type: genes differentially expressed after treatment with a drug or compound
Resource: https://clue.io/

Up-regulated or higher (90):
ACSBG1 ADCY2 ADH5 AGL AICDA ALDH3B1 ALDOB AMZ2 ANK1 APBA1 APOBEC3G APOF AQP1 ARTN ASRGL1 B3GALT1 BAG4 BCL2L14 BICD2 BLTP1 BNC2 BRCA2 BTD BTF3P11 C2CD5
CACNB2 CALY CANT1 CAPRIN1 CCDC25 CCND2 CCNF CCR3 CD8B CDH3 CDHR1 CELSR3 CEP76 CEP97 CLEC4M CLN3 CLOCK CTRB2 CYLD DECR2 DLEC1 DPYSL4 EHD1 EPHA3 EPOR
ERLIN1 GPRASP3 GRID2 GYG2 GYS1 HEXIM1 HMOX2 ISG20 JMJD7 KCNJ12 KDM6A KNL1 LAMB4 LOC220594 MEAK7 MVB12B NCKAP1 NOSIP NPEPL1 NR0B1 NR0B2 NUP98 PAK4 POLG2 PTK2B
RAD50 REEP4 RPA1 SHTN1 SLC27A3 SMC1A SOX11 STAMBP TMEM258 TRIM13 TWF2 WFDC8 WSB1 WWC2 ZZEF1

Down-regulated or lower (41):
- RADX (RPA1 related single stranded DNA binding protein, X-linked)
- OAZ2 (ornithine decarboxylase antizyme 2)
- PPID (peptidylprolyl isomerase D)
- CEP164 (centrosomal protein 164)
- LRP10 (LDL receptor related protein 10)
- UBE3C (ubiquitin protein ligase E3C)
- CWH43 (cell wall biogenesis 43 C-terminal homolog)
- CCDC91 (coiled-coil domain containing 91)
- PRAMEF11 (PRAME family member 11)
- FOXG1 (forkhead box G1)
- ABCA5 (ATP binding cassette subfamily A member 5)
- LDAH (lipid droplet associated hydrolase)
- PLPP1 (phospholipid phosphatase 1)
- PTPN22 (protein tyrosine phosphatase non-receptor type 22)
- FGD1 (FYVE, RhoGEF and PH domain containing 1)
- FCGR2C (Fc gamma receptor IIc (gene/pseudogene))
- CCPG1 (cell cycle progression 1)
- EIF4B (eukaryotic translation initiation factor 4B)
- BCL7A (BAF chromatin remodeling complex subunit BCL7A)
- RAB11FIP2 (RAB11 family interacting protein 2)
- ID4 (inhibitor of DNA binding 4)
- ZXDB (zinc finger X-linked duplicated B)
- MFNG (MFNG O-fucosylpeptide 3-beta-N-acetylglucosaminyltransferase)
- NRF1 (nuclear respiratory factor 1)
- STX1A (syntaxin 1A)
- LAG3 (lymphocyte activating 3)
- AMN (amnion associated transmembrane protein)
- CBFA2T2 (CBFA2/RUNX1 partner transcriptional co-repressor 2)
- KLK13 (kallikrein related peptidase 13)
- DNTTIP2 (deoxynucleotidyltransferase terminal interacting protein 2)
- KCNJ16 (potassium inwardly rectifying channel subfamily J member 16)
- ZXDC (ZXD family zinc finger C)
- TCF12 (transcription factor 12)
- PRLH (prolactin releasing hormone)
- PVR (PVR cell adhesion molecule)
- HNRNPA3 (heterogeneous nuclear ribonucleoprotein A3)
- PPP1R17 (protein phosphatase 1 regulatory subunit 17)
- ZWILCH (zwilch kinetochore protein)
- BZW1 (basic leucine zipper and W2 domains 1)
- ACO2 (aconitase 2)
- BMP3 (bone morphogenetic protein 3)
